# BRD-K67860401_GSK-3b Inhibitor VIII_PC3_24.0_h_10.0_um

Organism: Homo sapiens
Source: Harmonizome dataset LINCS L1000 CMAP Signatures of Differentially Expressed Genes for Small Molecules
Set type: small molecule perturbation
Association: gene-small molecule associations by differential expression of gene following small molecule perturbation
Measurement: gene expression by L1000 assay

Increased expression (18):
- IGL (immunoglobulin lambda locus)
- CPE (carboxypeptidase E)
- MEST (mesoderm specific transcript)
- SELENBP1 (selenium binding protein 1)
- PTN (pleiotrophin)
- PTPRO (protein tyrosine phosphatase receptor type O)
- IGHM (immunoglobulin heavy constant mu)
- PRUNE2 (prune homolog 2 with BCH domain)
- SERPINF1 (serpin family F member 1)
- 1060P11.3
- LYN (LYN proto-oncogene, Src family tyrosine kinase)
- CD93 (CD93 molecule)
- ZNF423 (zinc finger protein 423)
- PCP4 (Purkinje cell protein 4)
- SCGB2A1 (secretoglobin family 2A member 1)
- PLA2G4A (phospholipase A2 group IVA)
- ARNT2 (aryl hydrocarbon receptor nuclear translocator 2)
- HLA-DQA1 (major histocompatibility complex, class II, DQ alpha 1)

Decreased expression (8):
- CAPNS1 (calpain small subunit 1)
- MX1 (MX dynamin like GTPase 1)
- POLD4 (DNA polymerase delta 4, accessory subunit)
- HOXC6 (homeobox C6)
- BST2 (bone marrow stromal cell antigen 2)
- DKK1 (dickkopf Wnt signaling pathway inhibitor 1)
- CA12 (carbonic anhydrase 12)
- EIF5 (eukaryotic translation initiation factor 5)
